Organism: Homo sapiens
Source: Enrichr library LINCS L1000 Chem Pert
Set type: genes differentially expressed after treatment with a drug or compound
Resource: https://clue.io/

Up-regulated or higher (79):
- ZWILCH (zwilch kinetochore protein)
- ASMTL (acetylserotonin O-methyltransferase like)
- NPEPL1 (aminopeptidase like 1)
- UTP14A (UTP14A small subunit processome component)
- NR2F6 (nuclear receptor subfamily 2 group F member 6)
- ENTREP3 (endosomal transmembrane epsin interactor 3)
- PXMP2 (peroxisomal membrane protein 2)
- CA4 (carbonic anhydrase 4)
- CCR9 (C-C motif chemokine receptor 9)
- REEP5 (receptor accessory protein 5)
- CA14 (carbonic anhydrase 14)
- AK2 (adenylate kinase 2)
- EDA (ectodysplasin A)
- OXA1L (OXA1L mitochondrial inner membrane insertase)
- CTF1 (cardiotrophin 1)
- BATF (basic leucine zipper ATF-like transcription factor)
- SIGLEC8 (sialic acid binding Ig like lectin 8)
- C11orf71 (chromosome 11 open reading frame 71)
- CREB1 (cAMP responsive element binding protein 1)
- CDH3 (cadherin 3)
- SPICE1 (spindle and centriole associated protein 1)
- CHRDL1 (chordin like 1)
- CAPN10 (calpain 10)
- RARB (retinoic acid receptor beta)
- CYP4A11 (cytochrome P450 family 4 subfamily A member 11)
- CLPX (caseinolytic mitochondrial matrix peptidase chaperone subunit X)
- ZXDB (zinc finger X-linked duplicated B)
- ALMS1 (ALMS1 centrosome and basal body associated protein)
- GRIK1 (glutamate ionotropic receptor kainate type subunit 1)
- BAP1 (BRCA1 associated deubiquitinase 1)
- SMNDC1 (survival motor neuron domain containing 1)
- GCAT (glycine C-acetyltransferase)
- REEP4 (receptor accessory protein 4)
- CCL25 (C-C motif chemokine ligand 25)
- NQO2 (N-ribosyldihydronicotinamide:quinone dehydrogenase 2)
- PTK2B (protein tyrosine kinase 2 beta)
- PNLIPRP2 (pancreatic lipase related protein 2 (gene/pseudogene))
- GLP2R (glucagon like peptide 2 receptor)
- FMO2 (flavin containing dimethylaniline monoxygenase 2)
- ADCY2 (adenylate cyclase 2)
- CACNG5 (calcium voltage-gated channel auxiliary subunit gamma 5)
- SYK (spleen associated tyrosine kinase)
- EP400 (E1A binding protein p400)
- ST3GAL6 (ST3 beta-galactoside alpha-2,3-sialyltransferase 6)
- BCR (BCR activator of RhoGEF and GTPase)
- LAP3 (leucine aminopeptidase 3)
- ATN1 (atrophin 1)
- JUN (Jun proto-oncogene, AP-1 transcription factor subunit)
- HNRNPH2 (heterogeneous nuclear ribonucleoprotein H2)
- ULK2 (unc-51 like autophagy activating kinase 2)
- HDAC6 (histone deacetylase 6)
- KIR3DL1 (killer cell immunoglobulin like receptor, three Ig domains and long cytoplasmic tail 1)
- CDHR1 (cadherin related family member 1)
- DSG2 (desmoglein 2)
- SOX11 (SRY-box transcription factor 11)
- ADH5 (alcohol dehydrogenase 5 (class III), chi polypeptide)
- CLEC4A (C-type lectin domain family 4 member A)
- CD80 (CD80 molecule)
- PMPCA (peptidase, mitochondrial processing subunit alpha)
- FAIM (Fas apoptotic inhibitory molecule)
- CPNE6 (copine 6)
- ZWINT (ZW10 interacting kinetochore protein)
- ASRGL1 (asparaginase and isoaspartyl peptidase 1)
- CD40 (CD40 molecule)
- MYO10 (myosin X)
- SLC5A6 (solute carrier family 5 member 6)
- PTMA (prothymosin alpha)
- DLEC1 (DLEC1 cilia and flagella associated protein)
- SORBS3 (sorbin and SH3 domain containing 3)
- CROCC (ciliary rootlet coiled-coil, rootletin)
- ALOX5AP (arachidonate 5-lipoxygenase activating protein)
- SMC1A (structural maintenance of chromosomes 1A)
- DPF2 (double PHD fingers 2)
- SH3BP5 (SH3 domain binding protein 5)
- CTSS (cathepsin S)
- HSD17B11 (hydroxysteroid 17-beta dehydrogenase 11)
- CARMIL1 (capping protein regulator and myosin 1 linker 1)
- COL8A2 (collagen type VIII alpha 2 chain)
- ITGB3 (integrin subunit beta 3)

Down-regulated or lower (14):
- CCND3 (cyclin D3)
- BTG4 (BTG anti-proliferation factor 4)
- BLOC1S1 (biogenesis of lysosomal organelles complex 1 subunit 1)
- EGFR (epidermal growth factor receptor)
- NRP1 (neuropilin 1)
- NOP14-AS1 (NOP14 antisense RNA 1)
- HESX1 (HESX homeobox 1)
- POU3F2 (POU class 3 homeobox 2)
- ITGA2B (integrin subunit alpha 2b)
- DFFB (DNA fragmentation factor subunit beta)
- DAXX (death domain associated protein)
- BBIP1 (BBSome interacting protein 1)
- BAMBI (BMP and activin membrane bound inhibitor)
- ATF7IP (activating transcription factor 7 interacting protein)

Gene list: CPC006 HEPG2 6H-niguldipine hydrochloride-10.0
